Organism: Homo sapiens
Source: Harmonizome dataset CMAP Signatures of Differentially Expressed Genes for Small Molecules
Set type: small molecule perturbation
Association: gene-small molecule associations by differential expression of gene following small molecule perturbation
Measurement: gene expression by microarray

Increased expression (99):
- KDM4C (lysine demethylase 4C)
- ZZEF1 (zinc finger ZZ-type and EF-hand domain containing 1)
- CCDC28B (coiled-coil domain containing 28B)
- KRT15 (keratin 15)
- LMO4 (LIM domain only 4)
- KRIT1 (KRIT1 ankyrin repeat containing)
- CACNB4 (calcium voltage-gated channel auxiliary subunit beta 4)
- SLC25A37 (solute carrier family 25 member 37)
- NR2E3 (nuclear receptor subfamily 2 group E member 3)
- PASK (PAS domain containing serine/threonine kinase)
- TMC5 (transmembrane channel like 5)
- CDK3 (cyclin dependent kinase 3)
- ADAP1 (ArfGAP with dual PH domains 1)
- APOL2 (apolipoprotein L2)
- STK24 (serine/threonine kinase 24)
- GPR153 (G protein-coupled receptor 153)
- CYP3A4 (cytochrome P450 family 3 subfamily A member 4)
- GIT2 (GIT ArfGAP 2)
- GPT (glutamic--pyruvic transaminase)
- PLK3 (polo like kinase 3)
- EMC1 (ER membrane protein complex subunit 1)
- PRSS16 (serine protease 16)
- PKP2 (plakophilin 2)
- CNOT4 (CCR4-NOT transcription complex subunit 4)
- CDK20 (cyclin dependent kinase 20)
- PAPOLA (poly(A) polymerase alpha)
- NEDD9 (neural precursor cell expressed, developmentally down-regulated 9)
- FUT4 (fucosyltransferase 4)
- DTNA (dystrobrevin alpha)
- ZDHHC17 (zDHHC palmitoyltransferase 17)
- EGFL7 (EGF like domain multiple 7)
- SLC25A17 (solute carrier family 25 member 17)
- ZNF696 (zinc finger protein 696)
- MET (MET proto-oncogene, receptor tyrosine kinase)
- MUC3B (mucin 3B, cell surface associated)
- PTCD2 (pentatricopeptide repeat domain 2)
- ELL2 (elongation factor for RNA polymerase II 2)
- ISG20 (interferon stimulated exonuclease gene 20)
- GRK2 (G protein-coupled receptor kinase 2)
- ZNF862 (zinc finger protein 862)
- LGALS4 (galectin 4)
- JPT2 (Jupiter microtubule associated homolog 2)
- APBA3 (amyloid beta precursor protein binding family A member 3)
- OASL (2'-5'-oligoadenylate synthetase like)
- ASIC1 (acid sensing ion channel subunit 1)
- AOX1 (aldehyde oxidase 1)
- REEP1 (receptor accessory protein 1)
- RAC2 (Rac family small GTPase 2)
- VASH2 (vasohibin 2)
- PLAUR (plasminogen activator, urokinase receptor)
- AFF2 (ALF transcription elongation factor 2)
- LAMP1 (lysosome associated membrane protein 1)
- PIN4 (peptidylprolyl cis/trans isomerase, NIMA-interacting 4)
- THNSL2 (threonine synthase like 2)
- ZDHHC14 (zDHHC palmitoyltransferase 14)
- TYMS (thymidylate synthetase)
- MUC3A (mucin 3A, cell surface associated)
- IGHG1 (immunoglobulin heavy constant gamma 1 (G1m marker))
- AQP3 (aquaporin 3 (Gill blood group))
- PAOX (polyamine oxidase)
- HDAC7 (histone deacetylase 7)
- PBX2 (PBX homeobox 2)
- B9D1 (B9 domain containing 1)
- PARD6A (par-6 family cell polarity regulator alpha)
- FLT4 (fms related receptor tyrosine kinase 4)
- UBB (ubiquitin B)
- PPP3R1 (protein phosphatase 3 regulatory subunit B, alpha)
- SRC (SRC proto-oncogene, non-receptor tyrosine kinase)
- DDR1-DT (DDR1 divergent transcript)
- DZANK1 (double zinc ribbon and ankyrin repeat domains 1)
- UEVLD (UEV and lactate/malate dehyrogenase domains)
- DOK4 (docking protein 4)
- RTN2 (reticulon 2)
- AFG2B (AAA ATPase AFG2B)
- S100A2 (S100 calcium binding protein A2)
- RARA (retinoic acid receptor alpha)
- EXOC7 (exocyst complex component 7)
- TRIM2 (tripartite motif containing 2)
- LMF1 (lipase maturation factor 1)
- IL15RA (interleukin 15 receptor subunit alpha)
- RHOQ (ras homolog family member Q)
- SIKE1 (suppressor of IKBKE 1)
- ACOT11 (acyl-CoA thioesterase 11)
- USP27X (ubiquitin specific peptidase 27 X-linked)
- MAPK8IP3 (mitogen-activated protein kinase 8 interacting protein 3)
- FH (fumarate hydratase)
- BBS7 (Bardet-Biedl syndrome 7)
- PPT2 (palmitoyl-protein thioesterase 2)
- TUBG2 (tubulin gamma 2)
- SGSM3 (small G protein signaling modulator 3)
- MIR9-1HG (MIR9-1 host gene)
- COL1A1 (collagen type I alpha 1 chain)
- FARP1 (FERM, ARH/RhoGEF and pleckstrin domain protein 1)
- COL5A1 (collagen type V alpha 1 chain)
- MAB21L4 (mab-21 like 4)
- KRT17 (keratin 17)
- SDC3 (syndecan 3)
- BLVRA (biliverdin reductase A)
- WSCD1 (WSC domain sialate O sulfotransferase 1)

Decreased expression (100):
- A2M (alpha-2-macroglobulin)
- ABCB8 (ATP binding cassette subfamily B member 8)
- ABCC4 (ATP binding cassette subfamily C member 4 (PEL blood group))
- ACADS (acyl-CoA dehydrogenase short chain)
- AHCTF1 (AT-hook containing transcription factor 1)
- AHR (aryl hydrocarbon receptor)
- ALOX15 (arachidonate 15-lipoxygenase)
- ANXA2P3 (annexin A2 pseudogene 3)
- ARHGEF6 (Rac/Cdc42 guanine nucleotide exchange factor 6)
- ARMCX2 (armadillo repeat containing X-linked 2)
- ATF3 (activating transcription factor 3)
- B3GNT4 (UDP-GlcNAc:betaGal beta-1,3-N-acetylglucosaminyltransferase 4)
- BATF (basic leucine zipper ATF-like transcription factor)
- BCL9 (BCL9 transcription coactivator)
- BGLAP (bone gamma-carboxyglutamate protein)
- C1orf159 (chromosome 1 open reading frame 159)
- CCDC71 (coiled-coil domain containing 71)
- CCP110 (centriolar coiled-coil protein 110)
- CDKL3 (cyclin dependent kinase like 3)
- CEBPZ (CCAAT enhancer binding protein zeta)
- CHKB (choline kinase beta)
- CHML (CHM like Rab escort protein)
- CHRM3 (cholinergic receptor muscarinic 3)
- CLCN5 (Cl-/H+ antiporter 5)
- CLSTN2 (calsyntenin 2)
- DNAJC17 (DnaJ heat shock protein family (Hsp40) member C17)
- DYNC2I1 (dynein 2 intermediate chain 1)
- EGLN3 (egl-9 family hypoxia inducible factor 3)
- EHMT1 (euchromatic histone lysine methyltransferase 1)
- ELP6 (elongator acetyltransferase complex subunit 6)
- EPB41L5 (erythrocyte membrane protein band 4.1 like 5)
- ETV7 (ETS variant transcription factor 7)
- FAM120C (family with sequence similarity 120 member C)
- FBXL4 (F-box and leucine rich repeat protein 4)
- FGD6 (FYVE, RhoGEF and PH domain containing 6)
- FKRP (fukutin related protein)
- FOXI1 (forkhead box I1)
- GNG13 (G protein subunit gamma 13)
- GTF2A1 (general transcription factor IIA subunit 1)
- HGSNAT (heparan-alpha-glucosaminide N-acetyltransferase)
- HYAL3 (hyaluronidase 3)
- IFI6 (interferon alpha inducible protein 6)
- ITGA3 (integrin subunit alpha 3)
- JADE1 (jade family PHD finger 1)
- KCNMB3 (potassium calcium-activated channel subfamily M regulatory beta subunit 3)
- KCTD20 (potassium channel tetramerization domain containing 20)
- KLHL25 (kelch like family member 25)
- KPTN (kaptin, actin binding protein)
- KRI1 (KRI1 homolog)
- LCP1 (lymphocyte cytosolic protein 1)
- LGR4 (leucine rich repeat containing G protein-coupled receptor 4)
- LZTFL1 (leucine zipper transcription factor like 1)
- MBNL3 (muscleblind like splicing regulator 3)
- METTL16 (methyltransferase 16, RNA N6-adenosine)
- NCS1 (neuronal calcium sensor 1)
- OLFML2A (olfactomedin like 2A)
- PAX9 (paired box 9)
- PCNX4 (pecanex 4)
- PLA2G15 (phospholipase A2 group XV)
- PLAC1 (placenta associated 1)
- PLCD1 (phospholipase C delta 1)
- POLL (DNA polymerase lambda)
- PPP1R14D (protein phosphatase 1 regulatory inhibitor subunit 14D)
- PRRG1 (proline rich and Gla domain 1)
- PSKH1 (protein serine kinase H1)
- PTPN9 (protein tyrosine phosphatase non-receptor type 9)
- PTTG3P (pituitary tumor-transforming 3, pseudogene)
- RAB11FIP5 (RAB11 family interacting protein 5)
- RAB23 (RAB23, member RAS oncogene family)
- RAB36 (RAB36, member RAS oncogene family)
- RALGPS2 (Ral GEF with PH domain and SH3 binding motif 2)
- RASSF8 (Ras association domain family member 8)
- RHOBTB2 (Rho related BTB domain containing 2)
- RPL23AP32 (ribosomal protein L23a pseudogene 32)
- SARS2 (seryl-tRNA synthetase 2, mitochondrial)
- SLC22A4 (solute carrier family 22 member 4)
- SLC2A9 (solute carrier family 2 member 9)
- SPSB1 (splA/ryanodine receptor domain and SOCS box containing 1)
- STAG3 (STAG3 cohesin complex component)
- STIM1 (stromal interaction molecule 1)
- TAF1A (TATA-box binding protein associated factor, RNA polymerase I subunit A)
- TAOK1 (TAO kinase 1)
- TFAP4 (transcription factor AP-4)
- TGFBR3 (transforming growth factor beta receptor 3)
- TICAM1 (TIR domain containing adaptor molecule 1)
- TIGD6 (tigger transposable element derived 6)
- TNNI3 (troponin I3, cardiac type)
- TRPV6 (transient receptor potential cation channel subfamily V member 6)
- TTBK2 (tau tubulin kinase 2)
- ULBP2 (UL16 binding protein 2)
- UNC119 (unc-119 lipid binding chaperone)
- USB1 (U6 snRNA biogenesis phosphodiesterase 1)
- VGF (VGF nerve growth factor inducible)
- VLDLR (very low density lipoprotein receptor)
- WWC2 (WW and C2 domain containing 2)
- ZFP69B (ZFP69 zinc finger protein B)
- ZNF273 (zinc finger protein 273)
- ZNF551 (zinc finger protein 551)
- ZNF767P (zinc finger family member 767, pseudogene)
- ZNF816 (zinc finger protein 816)

Set: CP-944629-7544
